CPC007 HT29 24H-ncgc00183260-01-10.0
Homo sapiens, Enrichr library LINCS L1000 Chem Pert

Set type: genes differentially expressed after treatment with a drug or compound
Resource: https://clue.io/

Up-regulated or higher (51):
- EDA (ectodysplasin A)
- ZRSR2 (zinc finger CCCH-type, RNA binding motif and serine/arginine rich 2)
- ATP11B (ATPase phospholipid transporting 11B (putative))
- POLR1HASP (POLR1H antisense, pseudogene)
- GYG2 (glycogenin 2)
- ZPBP (zona pellucida binding protein)
- CD3G (CD3 gamma subunit of T-cell receptor complex)
- ZNF783 (zinc finger protein 783)
- PPFIBP2 (PPFIB scaffold protein 2)
- TANK (TRAF family member associated NFKB activator)
- RRP8 (ribosomal RNA processing 8)
- CYLD (CYLD lysine 63 deubiquitinase)
- H2BC8 (H2B clustered histone 8)
- GNRHR (gonadotropin releasing hormone receptor)
- GJB3 (gap junction protein beta 3)
- DOCK6 (dedicator of cytokinesis 6)
- ADH5 (alcohol dehydrogenase 5 (class III), chi polypeptide)
- DYNC2LI1 (dynein cytoplasmic 2 light intermediate chain 1)
- GOLGA2 (golgin A2)
- AFF1 (ALF transcription elongation factor 1)
- SNCA (synuclein alpha)
- ZSCAN12 (zinc finger and SCAN domain containing 12)
- CCL25 (C-C motif chemokine ligand 25)
- ARSD (arylsulfatase D)
- ZYX (zyxin)
- GFRA3 (GDNF family receptor alpha 3)
- CDX1 (caudal type homeobox 1)
- GRID2 (glutamate ionotropic receptor delta type subunit 2)
- ZNF93 (zinc finger protein 93)
- ALPK1 (alpha kinase 1)
- ZNHIT2 (zinc finger HIT-type containing 2)
- ZNF79 (zinc finger protein 79)
- RRP1B (ribosomal RNA processing 1B)
- EDEM2 (ER degradation enhancing alpha-mannosidase like protein 2)
- ASRGL1 (asparaginase and isoaspartyl peptidase 1)
- ZSCAN16 (zinc finger and SCAN domain containing 16)
- ZNHIT1 (zinc finger HIT-type containing 1)
- ZNHIT6 (zinc finger HIT-type containing 6)
- ERLIN1 (ER lipid raft associated 1)
- ZP2 (zona pellucida glycoprotein 2)
- C2CD5 (C2 calcium dependent domain containing 5)
- DPP4 (dipeptidyl peptidase 4)
- AAMDC (adipogenesis associated Mth938 domain containing)
- CYP2W1 (cytochrome P450 family 2 subfamily W member 1)
- ZNF839 (zinc finger protein 839)
- OLFML2B (olfactomedin like 2B)
- ZNRF4 (zinc and ring finger 4)
- ZNF84 (zinc finger protein 84)
- ADCY2 (adenylate cyclase 2)
- CD4 (CD4 molecule)
- CDHR1 (cadherin related family member 1)

Down-regulated or lower (19):
AFM, AOAH, APOOL, BEND5, BHMT2, BRD3OS, CBFA2T2, CCDC81, CCND3, DNAH3, EHD2, GABBR1, HTR3A, ILK, PGRMC1, PIK3R3, PPP2R3C, QTGAL, RASA1
